CRCGN010_HEPG2_24H:K12
Homo sapiens, Harmonizome dataset Carcinogenome Chemical Perturbation Carcinogenicity Signatures

vorinostat 0.63 um perturbation at 24 h in HEPG2 (Carcinogenome)

Set type: small molecule perturbation
Association: gene-small molecule perturbation associations by differential expression of gene following small molecule perturbation
Measurement: gene expression by L1000 assay

Increased expression (147):
- UBQLN2 (ubiquilin 2)
- PPARG (peroxisome proliferator activated receptor gamma)
- UBE2L6 (ubiquitin conjugating enzyme E2 L6)
- FOXO4 (forkhead box O4)
- CBR1 (carbonyl reductase 1)
- MLLT11 (MLLT11 transcription factor 7 cofactor)
- DNM1 (dynamin 1)
- ALDOC (aldolase, fructose-bisphosphate C)
- ST3GAL5 (ST3 beta-galactoside alpha-2,3-sialyltransferase 5)
- DENND2D (DENN domain containing 2D)
- ANO10 (anoctamin 10)
- HMG20B (high mobility group 20B)
- MVP (major vault protein)
- MYC (MYC proto-oncogene, bHLH transcription factor)
- LGMN (legumain)
- POLD4 (DNA polymerase delta 4, accessory subunit)
- ABHD6 (abhydrolase domain containing 6, acylglycerol lipase)
- PLA2G15 (phospholipase A2 group XV)
- TIMP2 (TIMP metallopeptidase inhibitor 2)
- TCEA2 (transcription elongation factor A2)
- NUCB2 (nucleobindin 2)
- STXBP1 (syntaxin binding protein 1)
- CGRRF1 (cell growth regulator with ring finger domain 1)
- PRCP (prolylcarboxypeptidase)
- DFFA (DNA fragmentation factor subunit alpha)
- PFKL (phosphofructokinase, liver type)
- CHMP6 (charged multivesicular body protein 6)
- GNAI1 (G protein subunit alpha i1)
- SNX7 (sorting nexin 7)
- LSR (lipolysis stimulated lipoprotein receptor)
- DUSP6 (dual specificity phosphatase 6)
- PPP1R13B (protein phosphatase 1 regulatory subunit 13B)
- MAPK3 (mitogen-activated protein kinase 3)
- H2BC12 (H2B clustered histone 12)
- SKIC2 (SKI2 subunit of superkiller complex)
- KIF5C (kinesin family member 5C)
- DHRS7 (dehydrogenase/reductase 7)
- TUBB6 (tubulin beta 6 class V)
- PLS1 (plastin 1)
- AARS1 (alanyl-tRNA synthetase 1)
- BNIP3L (BCL2 interacting protein 3 like)
- CHN1 (chimerin 1)
- PTPN12 (protein tyrosine phosphatase non-receptor type 12)
- NOTCH1 (notch receptor 1)
- LRP10 (LDL receptor related protein 10)
- GSTZ1 (glutathione S-transferase zeta 1)
- TXNRD1 (thioredoxin reductase 1)
- VAT1 (vesicle amine transport 1)
- CIAO3 (cytosolic iron-sulfur assembly component 3)
- TMEM50A (transmembrane protein 50A)
- IER3 (immediate early response 3)
- ARFIP2 (ARF interacting protein 2)
- INTS3 (integrator complex subunit 3)
- PECR (peroxisomal trans-2-enoyl-CoA reductase)
- CBR3 (carbonyl reductase 3)
- NCOA3 (nuclear receptor coactivator 3)
- SLC17A5 (solute carrier family 17 member 5)
- SYNGR3 (synaptogyrin 3)
- SEMA6C (semaphorin 6C)
- P4HA2 (prolyl 4-hydroxylase subunit alpha 2)
- TNFRSF21 (TNF receptor superfamily member 21)
- PDLIM1 (PDZ and LIM domain 1)
- P4HTM (prolyl 4-hydroxylase, transmembrane)
- VPS28 (VPS28 subunit of ESCRT-I)
- GET1 (guided entry of tail-anchored proteins factor 1)
- CORO1A (coronin 1A)
- HSD17B11 (hydroxysteroid 17-beta dehydrogenase 11)
- GNAI2 (G protein subunit alpha i2)
- PSMA5 (proteasome 20S subunit alpha 5)
- VGLL4 (vestigial like family member 4)
- XPNPEP1 (X-prolyl aminopeptidase 1)
- COG7 (component of oligomeric golgi complex 7)
- ABHD4 (abhydrolase domain containing 4, N-acyl phospholipase B)
- DYNLT3 (dynein light chain Tctex-type 3)
- MUC13 (mucin 13, cell surface associated)
- ADGRG1 (adhesion G protein-coupled receptor G1)
- MAGEH1 (MAGE family member H1)
- CNPY4 (canopy FGF signaling regulator 4)
- GATD3 (glutamine amidotransferase class 1 domain containing 3)
- MMS19 (MMS19 cytosolic iron-sulfur assembly component)
- NACAD (NAC alpha domain containing)
- RAB3A (RAB3A, member RAS oncogene family)
- GPX2 (glutathione peroxidase 2)
- HABP4 (hyaluronan binding protein 4)
- PRRG1 (proline rich and Gla domain 1)
- SATB1 (SATB homeobox 1)
- DDB2 (damage specific DNA binding protein 2)
- NMT2 (N-myristoyltransferase 2)
- GPR137B (G protein-coupled receptor 137B)
- TRADD (TNFRSF1A associated via death domain)
- EGR1 (early growth response 1)
- PFKP (phosphofructokinase, platelet)
- TBPL1 (TATA-box binding protein like 1)
- TWF2 (twinfilin actin binding protein 2)
- TAC4 (tachykinin precursor 4)
- GRN (granulin precursor)
- DOK4 (docking protein 4)
- INPP1 (inositol polyphosphate-1-phosphatase)
- PRKCD (protein kinase C delta)
- CALM3 (calmodulin 3)
- ID2 (inhibitor of DNA binding 2)
- FKBP14 (FKBP prolyl isomerase 14)
- COL1A1 (collagen type I alpha 1 chain)
- CDKN1B (cyclin dependent kinase inhibitor 1B)
- GPR162 (G protein-coupled receptor 162)
- BMP4 (bone morphogenetic protein 4)
- GPATCH8 (G-patch domain containing 8)
- CDC42 (cell division cycle 42)
- BAMBI (BMP and activin membrane bound inhibitor)
- HMOX1 (heme oxygenase 1)
- PPP4C (protein phosphatase 4 catalytic subunit)
- DAG1 (dystroglycan 1)
- ABCB6 (ATP binding cassette subfamily B member 6 (LAN blood group))
- MNAT1 (MNAT1 component of CDK activating kinase)
- CARMIL1 (capping protein regulator and myosin 1 linker 1)
- RUVBL1 (RuvB like AAA ATPase 1)
- PPFIA3 (PPFI scaffold protein A3)
- H2AC6 (H2A clustered histone 6)
- ZMIZ1 (zinc finger MIZ-type containing 1)
- MAFF (MAF bZIP transcription factor F)
- ABCG1 (ATP binding cassette subfamily G member 1)
- PSMB8 (proteasome 20S subunit beta 8)
- BCL9 (BCL9 transcription coactivator)
- ZW10 (zw10 kinetochore protein)
- RABAC1 (Rab acceptor 1)
- MT-ND5 (mitochondrially encoded NADH dehydrogenase 5)
- GNB5 (G protein subunit beta 5)
- RSU1 (Ras suppressor protein 1)
- FXYD7 (FXYD domain containing ion transport regulator 7)
- FAM171A1 (family with sequence similarity 171 member A1)
- TRIB1 (tribbles pseudokinase 1)
- EDN1 (endothelin 1)
- HLA-E (major histocompatibility complex, class I, E)
- CAMLG (calcium modulating ligand)
- ATP9A (ATPase phospholipid transporting 9A)
- ADGRL1 (adhesion G protein-coupled receptor L1)
- RUSF1 (RUS family member 1)
- MCOLN1 (mucolipin TRP cation channel 1)
- SMARCD2 (SWI/SNF related BAF chromatin remodeling complex subunit D2)
- LPAR2 (lysophosphatidic acid receptor 2)
- LMTK1 (lemur tail kinase 1)
- RHOC (ras homolog family member C)
- PYCR1 (pyrroline-5-carboxylate reductase 1)
- TMED10 (transmembrane p24 trafficking protein 10)
- APBB1 (amyloid beta precursor protein binding family B member 1)
- CYCS (cytochrome c, somatic)
- BBC3 (BCL2 binding component 3)

Decreased expression (169):
CD320, SLC5A6, ADI1, CDC20, TCTN1, TLR4, TCERG1, SUV39H1, KEAP1, ITGAE, SLC7A5, FAIM, NUP85, RFC2, PSMG1, PGM1, MELK, ISOC1, MSRA, TLCD3A, RPIA, STAP2, NFKBIA, CCNA2, DNM1L,
TMEM109, LRRC41, CHEK1, UBE2C, TRIB3, GTPBP8, DERA, CCNB2, IARS2, SACM1L, TATDN2, SOAT2, PARP1, HACD3, NNT, CNDP2, FOXM1, MYBL2, RBM15B, SPAG7, MAP4K4, LSM6, BDH1, CDC25A, HMGCS1,
PCBD1, RRAGA, DNMT1, CHMP4B, PLK1, ECH1, KDM3A, POLE2, TOR1A, CDC25B, PPP2R5E, LOC124907782, LRIG1, POLA2, DPP3, ABL1, NT5DC2, HADH, LDHD, RELB, MLC1, AURKB, PMM2, BUB1B, CASC3,
SMC4, GALE, CPNE3, ZDHHC6, SLC25A13, DCK, TIMELESS, MYH3, KIF14, CDC6, PPIH, PROS1, ACAA1, CDK4, PHF2, SPAG4, MAPK13, GCHFR, TYK2, KRI1, NSMAF, NRIP1, PHKA1, POLR1A, RXYLT1,
VAV3, CENPS-CORT, MYL1, MEPCE, SLC6A16, GUF1, CENPU, BIRC5, BARD1, CBX5, OIP5, FBXO7, MTARC2, BMAL2, NCBP3, TERT, PUF60, MYBPC2, EXO1, GINS2, ING3, FGFR4, PLOD3, ZBED1, KLHL21,
HMGB2, ZBTB35, INSIG1, PLA1A, DENND4B, ARHGEF26, GNAS, PLEKHJ1, PIP4K2B, SQOR, ENO3, MYL11, KRT34, PPP2R3C, DEPDC1, PCCB, NUP62, NDUFAF1, ATF5, EIF5, CKM, MTHFD2L, ELAC2, TEAD4, TIPIN,
AMT, CBFA2T3, MYLK, KAT5, EFHD1, NUP88, DNAJC9, ECHDC1, SGCA, FANCG, KCNK2, MRPS16, GRIA4, EXOSC8, ICAM3, TFDP1, CDK1, INPPL1, AFM
